# Afatinib_A-172

Organism: Homo sapiens
Source: Harmonizome dataset Tahoe Therapeutics Tahoe 100M Perturbation Atlas
Set type: drug perturbation
Association: gene-drug perturbation associations by differential expression of gene following drug perturbation
Measurement: gene expression by RNA-seq

Afatinib perturbation in A-172 cell line (Tahoe Therapeutics)

Increased expression (100):
- MT2A (metallothionein 2A)
- PLAT (plasminogen activator, tissue type)
- FBN1 (fibrillin 1)
- COL3A1 (collagen type III alpha 1 chain)
- ADAMTS6 (ADAM metallopeptidase with thrombospondin type 1 motif 6)
- B2M (beta-2-microglobulin)
- AKT3 (AKT serine/threonine kinase 3)
- COL1A2 (collagen type I alpha 2 chain)
- TMSB4X (thymosin beta 4 X-linked)
- NAP1L1 (nucleosome assembly protein 1 like 1)
- COL8A1 (collagen type VIII alpha 1 chain)
- CALM1 (calmodulin 1)
- TMSB10 (thymosin beta 10)
- ATP13A3 (ATPase 13A3)
- VIM (vimentin)
- PRSS23 (serine protease 23)
- PTMA (prothymosin alpha)
- FTH1 (ferritin heavy chain 1)
- SERPINE2 (serpin family E member 2)
- PGK1 (phosphoglycerate kinase 1)
- KDM3A (lysine demethylase 3A)
- PSD3 (pleckstrin and Sec7 domain containing 3)
- GLS2 (glutaminase 2)
- NFE2L1 (NFE2 like bZIP transcription factor 1)
- AFDN (afadin, adherens junction formation factor)
- FRMD4A (FERM domain containing 4A)
- LUC7L3 (LUC7 like 3 pre-mRNA splicing factor)
- ANKRD10 (ankyrin repeat domain 10)
- S100A4 (S100 calcium binding protein A4)
- RPL37A (ribosomal protein L37a)
- ZC3HAV1 (zinc finger CCCH-type containing, antiviral 1)
- MYL6 (myosin light chain 6)
- CD59 (CD59 molecule (CD59 blood group))
- NUCKS1 (nuclear casein kinase and cyclin dependent kinase substrate 1)
- HNRNPU (heterogeneous nuclear ribonucleoprotein U)
- ARL15 (ARF like GTPase 15)
- SLC5A3 (solute carrier family 5 member 3)
- AHNAK (AHNAK nucleoprotein)
- ARHGAP21 (Rho GTPase activating protein 21)
- KIFAP3 (kinesin associated protein 3)
- VEGFC (vascular endothelial growth factor C)
- TOP2B (DNA topoisomerase II beta)
- HNRNPH1 (heterogeneous nuclear ribonucleoprotein H1)
- DENND5A (DENN domain containing 5A)
- ABTB3 (ankyrin repeat and BTB domain containing 3)
- CTSB (cathepsin B)
- SERINC1 (serine incorporator 1)
- RPL26 (ribosomal protein L26)
- SLC22A4 (solute carrier family 22 member 4)
- MT1X (metallothionein 1X)
- PITPNC1 (phosphatidylinositol transfer protein cytoplasmic 1)
- DPYSL3 (dihydropyrimidinase like 3)
- NCKAP1 (NCK associated protein 1)
- ZEB1 (zinc finger E-box binding homeobox 1)
- SSTR2 (somatostatin receptor 2)
- ARGLU1 (arginine and glutamate rich 1)
- ANKRD36C (ankyrin repeat domain 36C)
- VPS13C (vacuolar protein sorting 13 homolog C)
- RPS27A (ribosomal protein S27a)
- ST13 (ST13 Hsp70 interacting protein)
- SERPINB6 (serpin family B member 6)
- DIRAS3 (DIRAS family GTPase 3)
- EPRS1 (glutamyl-prolyl-tRNA synthetase 1)
- ZEB2 (zinc finger E-box binding homeobox 2)
- ANKRD36 (ankyrin repeat domain 36)
- LINGO2 (leucine rich repeat and Ig domain containing 2)
- WAC (WW domain containing adaptor with coiled-coil)
- EIF1 (eukaryotic translation initiation factor 1)
- ADAM19 (ADAM metallopeptidase domain 19)
- PODXL (podocalyxin like)
- YWHAE (tyrosine 3-monooxygenase/tryptophan 5-monooxygenase activation protein epsilon)
- SFTPA2 (surfactant protein A2)
- IGFBP5 (insulin like growth factor binding protein 5)
- AHNAK2 (AHNAK nucleoprotein 2)
- ATP2C1 (ATPase secretory pathway Ca2+ transporting 1)
- SRRM2 (serine/arginine repetitive matrix 2)
- SSBP2 (single stranded DNA binding protein 2)
- RYK (receptor like tyrosine kinase)
- SOX9 (SRY-box transcription factor 9)
- DDX17 (DEAD-box helicase 17)
- XPOT (exportin for tRNA)
- MYADM (myeloid associated differentiation marker)
- NT5C2 (5'-nucleotidase, cytosolic II)
- CEMIP (cell migration inducing hyaluronidase 1)
- PMAIP1 (phorbol-12-myristate-13-acetate-induced protein 1)
- NPM1 (nucleophosmin 1)
- APAF1 (apoptotic peptidase activating factor 1)
- CAP1 (cyclase associated actin cytoskeleton regulatory protein 1)
- FRMD5 (FERM domain containing 5)
- USP9X (ubiquitin specific peptidase 9 X-linked)
- ZBTB7A (zinc finger and BTB domain containing 7A)
- HMGB2 (high mobility group box 2)
- ZNF706 (zinc finger protein 706)
- CYLD (CYLD lysine 63 deubiquitinase)
- APBB2 (amyloid beta precursor protein binding family B member 2)
- RAD21 (RAD21 cohesin complex component)
- IL15 (interleukin 15)
- FMNL2 (formin like 2)
- ATP2B4 (ATPase plasma membrane Ca2+ transporting 4)
- COX6C (cytochrome c oxidase subunit 6C)

Decreased expression (100):
- GAPDH (glyceraldehyde-3-phosphate dehydrogenase)
- HSPA5 (heat shock protein family A (Hsp70) member 5)
- NDRG1 (N-myc downstream regulated 1)
- TRIO (trio Rho guanine nucleotide exchange factor)
- SPARC (secreted protein acidic and cysteine rich)
- HSP90B1 (heat shock protein 90 beta family member 1)
- ABCA1 (ATP binding cassette subfamily A member 1)
- ABL2 (ABL proto-oncogene 2, non-receptor tyrosine kinase)
- TIMP2 (TIMP metallopeptidase inhibitor 2)
- KCNMA1 (potassium calcium-activated channel subfamily M alpha 1)
- MAP1B (microtubule associated protein 1B)
- RTN4 (reticulon 4)
- P4HB (prolyl 4-hydroxylase subunit beta)
- GBE1 (1,4-alpha-glucan branching enzyme 1)
- SQSTM1 (sequestosome 1)
- TPM4 (tropomyosin 4)
- LOC112694756 (uncharaterized LOC112694756)
- FNDC3B (fibronectin type III domain containing 3B)
- UBC (ubiquitin C)
- RUNX1 (RUNX family transcription factor 1)
- RAB7A (RAB7A, member RAS oncogene family)
- IGFBP3 (insulin like growth factor binding protein 3)
- PDIA3 (protein disulfide isomerase family A member 3)
- POLR2A (RNA polymerase II subunit A)
- DCLK2 (doublecortin like kinase 2)
- EGFR (epidermal growth factor receptor)
- ZFP36L1 (ZFP36 like 1 zinc finger CCCH-type)
- LDHA (lactate dehydrogenase A)
- FOSL1 (FOS like 1, AP-1 transcription factor subunit)
- LOXL2 (lysyl oxidase like 2)
- ANXA2 (annexin A2)
- RND3 (Rho family GTPase 3)
- HS3ST3A1 (heparan sulfate-glucosamine 3-sulfotransferase 3A1)
- S100A10 (S100 calcium binding protein A10)
- HDAC9 (histone deacetylase 9)
- PRKAG2 (protein kinase AMP-activated non-catalytic subunit gamma 2)
- CD99 (CD99 molecule (Xg blood group))
- GOLGA4 (golgin A4)
- PKM (pyruvate kinase M1/2)
- BSG (basigin (Ok blood group))
- LRRFIP1 (LRR binding FLII interacting protein 1)
- POTEF (POTE ankyrin domain family member F)
- PALM2AKAP2 (PALM2 and AKAP2 fusion)
- MDM2 (MDM2 proto-oncogene)
- ADAM9 (ADAM metallopeptidase domain 9)
- RHOBTB3 (Rho related BTB domain containing 3)
- MEIS2 (Meis homeobox 2)
- HILPDA (hypoxia inducible lipid droplet associated)
- FTL (ferritin light chain)
- VEGFA (vascular endothelial growth factor A)
- LOX (lysyl oxidase)
- CENPF (centromere protein F)
- SIPA1L3 (signal induced proliferation associated 1 like 3)
- DLG1 (discs large MAGUK scaffold protein 1)
- USP34 (ubiquitin specific peptidase 34)
- RABGEF1 (RAB guanine nucleotide exchange factor 1)
- SLC39A11 (solute carrier family 39 member 11)
- TENM3 (teneurin transmembrane protein 3)
- TAOK1 (TAO kinase 1)
- HSPA9 (heat shock protein family A (Hsp70) member 9)
- PABPC1 (poly(A) binding protein cytoplasmic 1)
- ARHGEF10 (Rho guanine nucleotide exchange factor 10)
- DCBLD2 (discoidin, CUB and LCCL domain containing 2)
- GFPT1 (glutamine--fructose-6-phosphate transaminase 1)
- NAV2 (neuron navigator 2)
- RNMT (RNA guanine-7 methyltransferase)
- AGAP1 (ArfGAP with GTPase domain, ankyrin repeat and PH domain 1)
- KDM5B (lysine demethylase 5B)
- ASH1L (ASH1 like histone lysine methyltransferase)
- CCND1 (cyclin D1)
- IARS1 (isoleucyl-tRNA synthetase 1)
- ADM (adrenomedullin)
- GOLGB1 (golgin B1)
- JMJD1C (jumonji domain containing 1C)
- SLC39A14 (solute carrier family 39 member 14)
- MBNL2 (muscleblind like splicing regulator 2)
- EGR1 (early growth response 1)
- CDH13 (cadherin 13)
- IFIT3 (interferon induced protein with tetratricopeptide repeats 3)
- RNF168 (ring finger protein 168)
- CD44 (CD44 molecule (IN blood group))
- MAP1LC3B (microtubule associated protein 1 light chain 3 beta)
- PTPN14 (protein tyrosine phosphatase non-receptor type 14)
- ANKRD11 (ankyrin repeat domain 11)
- MEF2D (myocyte enhancer factor 2D)
- UAP1 (UDP-N-acetylglucosamine pyrophosphorylase 1)
- MYO9B (myosin IXB)
- ZMYND8 (zinc finger MYND-type containing 8)
- VCL (vinculin)
- EPAS1 (endothelial PAS domain protein 1)
- SETD5 (SET domain containing 5)
- RPL28 (ribosomal protein L28)
- PPDPF (pancreatic progenitor cell differentiation and proliferation factor)
- UGCG (UDP-glucose ceramide glucosyltransferase)
- TXNRD1 (thioredoxin reductase 1)
- ANXA5 (annexin A5)
- ZNF292 (zinc finger protein 292)
- CD109 (CD109 molecule)
- ACBD3 (acyl-CoA binding domain containing 3)
- ACTN4 (actinin alpha 4)
